Organism: Homo sapiens
Source: Enrichr library RNAseq Automatic GEO Signatures Human
Set type: genes differentially expressed between conditions of a GEO RNA-seq study

Up-regulated or higher (250):
ARHGAP4, SNX4, MORN1, GPATCH3, DNAI4, FOXO4, EID2B, GTF2IP20, PBXIP1, DUSP22, GPR35, NIM1K, RIBC1, ZNF444, LTB4R, HIBCH, KBTBD7, PISD, ZNF213, CCND3, THAP8, ZNF34, L3MBTL2, SIRT4, HOOK2,
CCDC121, HSD11B1L, SLC26A11, VPS9D1, ZNF285, SDF2, ZCWPW1, ZNF383, SSBP4, EPM2A, MARCHF2, MYPOP, IP6K2, CAPN3, MIEF2, ZFYVE28, ZNF512B, RPL9P29, WEE2, IFT88, SLC45A1, DNAJC28, NBPF3, HARBI1, NUTM2B,
ASB13, CEBPD, GIGYF1, TSNAXIP1, MCRIP1, RIOK2, SLC35D2, ZBED8, NAGK, GNPTG, C12orf76, MAP3K10, CDKN1B, TAF1C, ZBTB25, DXO, SPATA18, HEXIM2, TRIM56, TMEM79, DYRK1B, AC240274.1, ANKS3, MAPK8IP2, RCE1,
PBX2, NPRL2, DEDD, SPRYD3, PRMT6, ZNF19, SUOX, PILRB, RCHY1, ZFP14, NAT14, MFSD8, TCTA, UROS, C2CD2L, ZNF576, TSC1, C22orf42, RHBDD2, WHR1, JOSD2, IFTAP, KLHDC2, TAOK2, ZC3H10,
FBXL9P, FKBPL, HSD17B3, LRRC23, ZNF815P, DNAL4, IQCN, CDC37L1, CTSD, AGA, RP4-740C4.5, TSLIG3C, CCDC106, LRRC37A3, RNF170, TCEANC, GTF2IP4, TUBG2, UBXN11, RBKS, APBA3, CDK5RAP3, HDHD2, HEXA, GPAT3,
ZNF837, COG4, NAP1L3, LRSAM1, MAP2K7, SLC2A11, COMMD8, REEP6, SLC35F6, TMEM109, C20orf204, BANP, ZNF235, ZNF302, ZSWIM9, MOAP1, CYB5D2, SLC41A3, C11orf71, TRPV1, ABLIM2, APLP1, MPC1, RHPN1, DEDD2,
CROT, NAGPA, ZNF497, CPEB3, ZNF624, VPS33A, BRD8, VPS28, PPP1R37, SPHK2, SIRT3, CHORDC1, CFAP300, THEM6, TPRG1L, ISCU, PCNX2, GTF2H1, SLC9A8, PAIP2, TRMT2A, AFG3L1P, CYSTM1, ZNF226, YJU2B,
TRIM39, CRTC1, MRNIP, DDI2, ARMCX1, ZNF181, ZNF10, DRC4, RHBDD3, PCSK1N, CDC34, RNF25, GATB, PPIC, PLD3, LRRC27, ASB8, PPP1R15A, MAP4K1, C20orf96, ASIC3, ATP6AP1, PNPLA7, HACL2, KAT5,
UPF3AP3, CPSF1P1, EEIG1, ACOT13, KPNA5, PSD2, MIB2, ZNF30, GTF2IRD2, EMC7, MED26, HARS2, SLC39A13, VPS50, STX18, IFT27, ANKRD46, RPIA, ACAD8, MADCAM1, ZNF613, BRF1, CNPY4, COPS7A, ZNF140,
DNASE1, U2AF1L4, CIMAP3, SPRYD4, ENPP5, RAMAC, PUDP, ZCCHC3, ZSWIM7, TKFC, ANKRD24, MROH1, SSR4P1, TOM1, GNPDA1, PGK1, ZNF821, HABP4, AL358852.1, FAHD1, FBXL12, ZSCAN18, BIVM, GRIPAP1, CPT1B

Down-regulated or lower (250):
ACTG2, ADA, ADAM9, ADAMTS14, ADD2, AGGF1, ARHGAP11B, ARMC10, ARSB, ATAD2, ATL1, BRMS1L, C11orf24, C18orf54, C3orf80, C4orf46, C8orf88, CALU, CAMK2D, CAMKK2, CAPN5, CAST, CCSER2, CD82, CD99L2,
CDCA7, CDCA8, CDH24, CDK19, CDK2, CENPE, CEP152, CFAP97, CHAMP1, CHD9, CHEK1, CIP2A, CISD2, CKAP2, CKAP4, CKS1B, CKS2, CLIC4, CMTM4, CMTM6, CMTM8, CNN3, COL8A2, CORO1C, CRLF3,
CTDSPL2, DARS1, DCLRE1B, DESI2, DNAJC22, DPYSL3, DRD2, E2F2, EARS2, ECT2, EGFR, ELOVL6, ERG, ERICH3, F13A1, FABP3, FADS2, FANCE, FASN, FBLIM1, FBXO27, FCHO2, FDPS, FERMT1, FIRRM,
FKTN, FNDC4, FRMD5, FRMD6, FUS, GADL1, GAL3ST3, GBGT1, GEN1, GLCE, GLO1, GNPTAB, GPAM, GPR3, GTF2E2, HAUS6, HMGB3, HMGN4, HNRNPA0, HSPA13, IDE, IDH3A, INSIG1, INTS14, KBTBD2,
KCTD9, KIF11, KIF18A, KIF20B, KIF4A, KIF5B, KITLG, KLHL4, KPNA2, LDLR, LFNG, LIN9, LITAF, LMNB1, LYSMD3, MAP3K5, MCM6, MGAT2, MGAT5, MGLL, MINPP1, MLEC, MMS22L, MOSPD1, MRE11,
MRPL19, MSMO1, MTAP, MTBP, MUC16, MXD3, MXRA5, NAPG, NCAPD2, NCAPG, NDC1, NDST1, NSD2, ODC1, OLFML2A, OPHN1, OPN1SW, OSBPL11, OTUD6B, OTULIN, PABIR2, PABPC1, PACSIN3, PAQR4, PCDH1,
PCDH19, PCSK9, PDE4A, PDE4D, PHETA2, PI15, PIF1, PIMREG, PITPNA, PLA2G3, PLK4, PLOD2, PM20D2, POGLUT3, POLD3, POLR1F, PPAT, PPP3CA, PRR11, PTAR1, PTBP1, PTTG1, PXDN, PYCR1, PYGO1,
RAD54L, RALGAPA2, RAP2B, RBMX, REEP4, RFWD3, ROR1, RTN4R, SAAL1, SACK1D, SCAI, SCAMP2, SCARB1, SEC24D, SELL, SEPTIN11, SERINC5, SERTM1, SGO2, SH2B3, SHROOM1, SLAIN1, SLC25A15, SLC29A1, SLC38A1,
SLC38A4, SLC4A7, SLC5A3, SLC6A9, SLFN11, SMC2, SRPX, SRSF1, STAU2, STON1, SUMO3, SUSD1, TACR1, TCF12, TGFBI, TICRR, TIFA, TINAGL1, TMC7, TMEM106C, TMEM123, TMEM158, TMEM167A, TMEM170B, TMEM181,
TMEM248, TMPO, TMPRSS2, TMSB15A, TMT1B, TNFAIP6, TPGS2, TPI1, TSC22D1, TUBA1B, TWSG1, UBE2S, UBE2V2, UBP1, UBR1, UBR7, UNC5B, VDAC1, VEGFA, WDHD1, ZBTB44, ZMIZ1, ZNF697, ZNF714, ZNF85

Gene list: Mechanosensitive Ion Stiffening Aggression GSE113261 1
Study: GSE113261
